Organism: Homo sapiens
Source: Enrichr library L1000 Kinase and GPCR Perturbations
Set type: genes differentially expressed after knockdown, knockout, mutation or overexpression of the named gene
Resource: https://clue.io/

Up-regulated or higher (300):
LOC100287590, NRSN2, WDR7, RGSL1, PDGFB, EXTL1, A4GNT, ZNF506, EPN2, TMEM115, RAG1, OTUB1, RASA3, SUPT20H, ETV5, TMEM74B, CCT8, EIF3E, CROCCP3, MAP2K7, VASP, TF, LIN37, MARK2, P2RX2,
OSBPL7, HLX, MGAT5, MSANTD2, PCDHGA11, F10, DAP3, SLC35C1, NDST3, FHIP2B, SLAMF1, OSTM1, TONSL, TREM2, MAST1, CNR1, NFKBIL1, TAS2R16, IPPK, IQCE, TDRD12, INTS1, RAPGEF3, FBXW10B, RPL23AP32,
TDG, RAB15, RIPK4, NMUR1, RMND5B, RNF128, DHX32, BTG2, HCN2, RXRB, SLC1A6, ANXA10, SLC4A5, PIK3IP1, HINFP, S1PR2, AGO1, TSKS, ANXA9, WDR45, LARP6, AAK1, TUSC2, MLL4, ATXN8OS,
TSSK2, PARD6A, BAP1, PPP1R9A, MAP4K5, PTPN14, EXOSC4, ZNF324B, LOC729164, CFDP1, YTHDC1, DNAH17, ABCF2, NECAP2, NHLH2, PNPLA4, H2AC4, ZNF224, PIK3R2, CTSL, CDK5R1, ERG, F11, BMX, LPIN1,
FAM215A, MAPK7, CHRM4, DGKZ, CCDC22, ZNF74, ENTPD5, GBX1, RBM5, DNM2, DIXDC1, OCM2, OR7C1, NTSR2, GPR137, TACR3, DNAH9, CIAO2B, BRD9, PLXNB3, H2BC13, ZSWIM8, TBL3, DNAJA2, AGFG2,
IGKV1-5, GBE1, NME5, MKRN1, SNX11, PLXNA2, RGS11, NUDT7, CEP164, RPL37, EGR4, KIAA0509, ALPI, SDC2, HTR1A, HDHD3, AVPR1A, OXLD1, LIPF, CES1P1, RNPEPL1, ERCC2, MED8, ACTL7B, MKRN7P,
ZNF79, ZFTRAF1, PIGL, CEACAM8, ABCB9, RANBP1, AANAT, OR6A2, ELAC1, NEUROG3, DOCK6, CSNK1G1, EML1, PAX4, RTL8A, NAA60, SOX9, TYK2, B9D2, STIM1, EEF1AKMT2, POGLUT1, NR0B2, VASH2, SURF2,
HS6ST1, DDX3X, HERC1, ULK4, LAMC2, MAP7D1, DLGAP4, SIX5, TMPRSS11E, GABRB1, SSBP1, ATF6, SNX17, TRAPPC13, USP9X, VPS11, DUS1L, DNAJA4, LRP5L, AMDHD2, CLEC16A, FBL, IFT38, LIMK1, MUC13,
KCNV2, MIER2, STAT4, RGS12, DRD4, FLII, FBXL18, SETD3, NLGN3, CYRIB, PTPRU, GABRR2, ME3, SCNN1D, EIF4A1, E2F4, HTN3, DCAF4, PSG11, COLQ, CD82, HYDIN, BARX2, FAS, ZNF783,
KLHL28, EXTL3, ATG3, GLS, AVP, ZNF354A, TRIM23, ACTL7A, ACOX1, CAMK2G, DDX10, MYO1C, CCIN, H3-4, BCL2L10, STK25, POLRMT, TRAF6, SP3P, AP1S2, IL1RAPL1, SIK2, TMEM51, RGS20, ZNF268,
ARHGEF11, ASCL3, FGF16, HOXB8, KLHL22, IL1B, FSCN1, TBX2, AURKAIP1, HOXA5, GCHFR, ACOT8, MORC3, TRMT1, RPS6KB2, APOL3, NYX, LAD1, MUM1, CSRNP3, POGZ, SIPA1L3, IFRD2, FBXL15, PKD1,
PRM1, FGF7, PDCD11, ITIH1, KATNBL1, GJA3, ATG2B, CLTCL1, NR1D2, DNAJC4, MMP14, IL9R, MEX3C, RPA4, C10orf88, CEBPE, PPBPP2, RPAIN, AZI2, APOL5, AGAP2, PEX16, CYP2J2, IL4R, RDH8

Down-regulated or lower (300):
ZNF556, MCM3, HOXC5, IRF4, CREBL2, SORT1, INTS12, TBXT, KLHL7, RPS17, KPTN, GGA2, GDAP1, PCK2, SAYSD1, SARS2, CHD9, SOSTDC1, FEN1, CENPN, ARID3A, THUMPD2, GPR4, SEZ6L, RPS8,
LOXL1, ATP5MG, CLUHP3, RPL27, CCDC134, FTL, CDK2AP1, NHEJ1, ARID4B, PRR5, UBA2, RPS15A, SINHCAF, LILRA5, RAB30, ZCCHC4, DCLRE1B, ADAM2, CLEC1A, BIRC7, RHBDF2, MCM3AP, TRAPPC14, TBC1D16, UBE2L6,
CENPM, CCDC9, EEF1E1, HROB, MASP1, DSCC1, MAP3K13, ID2B, DKK3, TRIM9, TIMM9, CTNNA3, POLA2, KRT35, CAT, ABHD17B, ECSIT, PLSCR1, IFT25, EPOR, NCAPG, IGHG1, KCNA4, ATOH1, MELTF,
CEP97, PECR, RPL13, CAPRIN1, CCND3, CEP104, SLC17A1, TNFRSF4, VAV3, MAS1, C5, TEX28, NDUFC2, PDAP1, STAC, KLHL1, TTF1, CLEC1B, SDHC, PGGT1B, SPCS3, CNGB3, SLC6A5, SNRNP25, BCAP29,
TCTN3, G6PC3, ADAMTS12, GLG1, ARHGAP11A, TSPAN32, FLOT1, PTPN9, KITLG, RERE, GSTM5, ANKRD40, NAA16, FGFR2, LY6D, DPH5, ENOX2, R3HCC1L, MAP1LC3C, DHX15, SEPTIN9, GPN1, GLMN, LAMA3, SNRPG,
ZNF639, SERPINH1, TMCC1, LDHB, CRYZ, RPL13A, CFAP74, DIRAS3, SEMA3D, ITPR2, COTL1, PIGK, PAX3, KARS1, OR2H2, FIS1, RO60, RPS28, STAU2, TMEM109, BMP10, UBA5, BACE1, BIRC5, ANP32CP,
PCYT1B, MED31, CBX2, IFNA10, STIL, ZIC4, FIRRM, LINC03124, GNB1, ADAM20, KIR3DX1, B3GAT3, SEMA7A, GNL3LP1, NSL1, ERMP1, NEMP1, BRD7, PDE6A, PCSK5, SKA1, PDCD2, NR6A1, FOXN1, SIKE1,
P2RX3, OR2H1, TIMP4, UBE2A, FMNL1, PLD1, TRD, FZD2, IKZF4, LPCAT3, POLR3F, MAP1B, CTNNA2, IGH, PNPO, ARFIP2, TSPO2, DOCK2, WASHC3, DDX28, RBFA, LRTM1, PBOV1, CCKBR, PSMC3IP,
SP140L, ACP1, DDX23, MRPL33, RBBP4, TMX1, BCOR, BUB1, LDAH, GLE1, GPR52, ARFGAP2, CLCN1, EXO1, PHAF1, MCM6, H3C2, SERPING1, CSTF2, SMC3, MYO5C, NENF, PCDH12, RPL9, HMGN5,
CYP2A7, POLR2K, CKAP2, ZNF253, HIVEP3, AUNIP, DLEU1, RAMP3, C11orf58, CELSR1, TMEM41B, PRDM2, HIPK3, KCNA2, TGFBI, ALDOAP2, CBX5, OTULINL, FCN2, PPIA, NKX2-1, CFAP298, SIRPB1, ZNF835, NAGA,
CCR8, IZUMO4, PARN, HOXA1, RNFT1, XPNPEP3, TMCO1, TAS2R13, DDX19A, ASMTL-AS1, PARD6B, APPBP2, TKT, KDM3B, ADGRA2, SPAST, KLHL4, INSL4, BCAS4, SIGLEC7, TYMS, DPH2, LIMD1, AKAP8, DISC1,
NAB1, ATXN7L1, KCNA10, APOBR, WEE1, GALK2, FBXO5, TIMELESS, UBIAD1, FZD7, PGRMC1, NIPSNAP1, CLSPN, CEP70, PRDM5, TOP3A, ZNF410, SECTM1, USP10, FSTL4, SLC19A3, KLK15, DENND6B, RPS23, CEACAM4

Gene list: GPR78 knockdown 96h A375
